Organism: Homo sapiens
Source: Enrichr library RNAseq Automatic GEO Signatures Human
Set type: genes differentially expressed between conditions of a GEO RNA-seq study

Up-regulated or higher (250):
CNST ARL8B CFAP91 SCAMP4 GJB2 TRPM2 DUSP10 RRP1 WI2-1896O14.1 UPB1 URGCP NAXD NCR3LG1 HSPA13 SPATC1 AF165138.7 EXOSC4 NUP62 NRAS DTNBP1 OSTM1 EDN1 RAB32 AK4 PLEKHA2
LGALS3 MNMIP1 LIMS1 ACAT2 CSTB CAMK1G HINT3 PLPP3 RFX8 COMMD5 MGLL AP1AR SNAPC1 PMAIP1 TNFRSF4 EMC2 ACSL5 SLC6A3 ZC3H12C WASHC2A UVRAG SGTB SLC30A4 WASHC5 CRY1
OSGIN1 MCRIP2 AC010980.2 MFSD12 CCRL2 DARS1 ZMIZ2 HNRNPF FCER1G GBA1 CCDC154 PTGER4 UGT8 SLC26A11 TRIB3 MCM2 PLA2G4C NSMCE2 PALS1 CD63 MRPL52 SSTR3 UBE2E1 AAGAB SLC25A13
NR1D1 RNASE4 DNAJB9 ARRDC4 ATP6V1D ORM1 RIOX1 DELEC1 HCAR3 RP11-65B7.2 RP11-872D17.8 LRRC32 LYSET TPRA1 SGSH RALGDS KEAP1 GBE1 RAB20 SFMBT2 RIMKLB RIMOC1 SEC22B PHACTR1 SLCO4A1
HIVEP3 SPHK1 IL1A MIR9-1HG TRIM2 DDHD1 TOM1 RENBP TNFSF15 SMAD3 SCML1 PLEKHB2 SLC2A6 EBI3 RP3-342P20.2 DLL1 TRPM7 ATP6AP1 GNPDA1 CD48 COMMD4 DUSP3 HSD3B7 EPOP AP1S2
GTF3C6 ATP6V1F JAG1 FNIP2 EGR2 FNDC3A UBASH3B AMDHD2 GTF2H1 ANKRD33 TMEM158 FAM50A DYRK3 HCAR2 UBTD2 VEGFA CCDC93 ADAM9 ZBTB25 TRAPPC13 SNX8 MFSD2A MMP14 RHOU DLGAP1
RP11-309L24.4 UQCRC2 P2RX4 IL18BP RASGEF1B CCL7 BTG3 IL36R PHLDA2 MCOLN1 SOCS3 RP4-635A23.4 CLCN7 FXYD6 LIF MAFF LIMS3 TLR2 SLC9A4 CPNE5 KLF10 LRRC3 SH3BP5 ATP6V0C IL12B
TFRC OSM SLC67A1-AS ZNF438 PLD1 MAP4K4 IL36G MAML2 AGAP3 MCTP1 CELF6 ARHGAP31 SLC25A27 PXDC1 SFR1 BCAS2 M6PR HMGN2P46 SLAMF7 USP36 SGPP2 AMN CCL23 PDE4DIP SAMD14
SLC3A2 EML2 HPS5 SLC11A2 CCL18 PRXL2B NPC2 MRPS24 CD22 ESPL1 DDX21 MORF4L2 MRPL14 TRIP10 THRA TPP1 SPNS1 SETDB2 MGA NSMAF DDX10P1 ORM2 TXN BLACE DNTTIP2
SLC43A3 HPN GLA TGFBR1 MAPK6 FFAR3 CSF1 ARMCX3 WDR91 ANXA5 SLC7A11 LSS C11orf96 WSB2 RHEB DNAJB4 CAB39L POPDC2 CXCL2 ZFYVE26 GPX4 TBC1D2 NEU1 NKIRAS1 ADTRP

Down-regulated or lower (250):
ABCA7, ABCC5, AC073333.1, ADSS2, AHCTF1, AKT1, AMACR, AMD1, ANGPT1, ANXA9, AOC2, AOC3, AP1M2, APOLD1, ARHGAP9, ARHGEF6, ARL3, ARRDC1, AVIL, BCR, BICD2, BIN2, BORCS6, BRD3, BRI3BP,
C10orf105, C16orf54, C2CD2L, CABIN1, CACNB4, CAMK2G, CAT, CBX1, CBX7, CCM2, CD300LB, CD302, CDH26, CDK19, CDKN2D, CEACAM21, CEACAM4, CELF2, CEP43, CEP85L, CHST13, CLDN9, CLMB, CNN2P9, CNNM3,
COA1, COPS3, COQ8A, CREB5, CRLF3, CYBRD1, CYP4F12, DAPK2, DEF6, DEF8, DFFBP1, DGCR2, DGKD, DGKZ, DHRS9, DPEP2, DPEP3, DUS2, EGLN1, EIF4E3, ELK3, EXOC6, F2RL1, FAM117B, FAM13A,
FAM174A, FAM53B, FAM78A, FBXL20, FBXL4, FCGR3A, FCHO1, FES, FLI1, FOXO1, FRAT1, FRAT2, FUT7, GALM, GDE1, GDPD3, GKAP1, GLI1, GLIPR1, GNAL, GNMT, GNRH1, GOLGA6L7, GPR19, GPSM2,
GRAMD1C, GREP1, GUCY2C, HACD4, HCG27, HECW2, HHEX, HIRA, HSDL2, IKBIP, IMPA2, INKA2, INPP5D, JDP2, JPT1, KIAA1614, KIAA2013, KIF27, KLHL22, KRT18, LINGO3, LMO4, LPCAT4, LRRC75A, MAP3K3,
MCM5, MFAP3L, MINDY1, MLXIP, MPPE1, MPZL1, MTMR1, MTURN, MXI1, MYO18A, NACC2, NCKAP5L, NFATC3, NFE2, NFIC, NHERF1, NHS, NPRL2, NRDE2, NSD1, NT5C, OGFRL1, OPRL1, OR10AA1P, OXER1,
P2RY10, PACS1, PAQR5, PARD6A, PDK4, PDZD8, PELI2, PFKFB4, PGLS, PGM1, PHKG2, PIK3CD, PIP4P2, PMF1, POMK, PPP1R12B, PRKCZ, PROC, PUS7, RAB11FIP1, RAB37, RABGAP1L, RASA4CP, RASGEF1A, RASGRP2,
RBP7, RCN3, RCSD1, RERE, RGS14, RGS18, RHOB, RNASE6, RNF44, RNPEPL1, RP11-19J5.1, RP11-346C16.2, RP11-435F17.3, RP11-44F14.1, RP11-44F14.4, RP11-46A10.6, RP11-577H5.5, RP13-104F24.1, RSBN1L, RUNX2, S100Z, S1PR4, SAP30L, SCAP, SELPLG,
SEMA4B, SESN3, SF3A3, SH3BP5L, SLC22A15, SLC40A1, SMAP2, SMARCA2, SOWAHD, SPINT1, SPMIP3, SPSB3, SPTLC2, STIM1, STX10, SYT2, TAF4, TAS2R40, TAX1BP3, TBC1D1, TBC1D10C, TEK, TENT5A, TGFA, TIGD3,
TLR10, TMEM129, TMEM65, TOM1L2, TRABD, TRAPPC14, TRIM27, TRIM8, TST, TUBA4A, TUBGCP3, VAMP1, VIPR1, VPS26B, WDFY2, YPEL2, ZBTB47, ZKSCAN4, ZMYND10, ZNF467, ZNF486, ZNF516, ZNF608, ZNF652, ZYG11B

Gene list: Tslp Complement-Mediated Methicillin-Resistant Staphylococcus GSE73313 2
Study: GSE73313
